# AH-6809-7049

Organism: Homo sapiens
Source: Harmonizome dataset CMAP Signatures of Differentially Expressed Genes for Small Molecules
Set type: small molecule perturbation
Association: gene-small molecule associations by differential expression of gene following small molecule perturbation
Measurement: gene expression by microarray

Increased expression (100):
- ABCA2 (ATP binding cassette subfamily A member 2)
- ABCB9 (ATP binding cassette subfamily B member 9)
- ACKR3 (atypical chemokine receptor 3)
- AGPAT4 (1-acylglycerol-3-phosphate O-acyltransferase 4)
- AHSP (alpha hemoglobin stabilizing protein)
- ALPK1 (alpha kinase 1)
- ARHGAP26 (Rho GTPase activating protein 26)
- BAZ2A (bromodomain adjacent to zinc finger domain 2A)
- BCKDHB (branched chain keto acid dehydrogenase E1 subunit beta)
- CCL27 (C-C motif chemokine ligand 27)
- CD70 (CD70 molecule)
- CDC14A (cell division cycle 14A)
- CDH6 (cadherin 6)
- CLN6 (CLN6 transmembrane ER protein)
- CR1 (complement C3b/C4b receptor 1 (Knops blood group))
- CTNND2 (catenin delta 2)
- CTSF (cathepsin F)
- CYP2E1 (cytochrome P450 family 2 subfamily E member 1)
- DGCR8 (DGCR8 microprocessor complex subunit)
- DNAAF11 (dynein axonemal assembly factor 11)
- DOHH (deoxyhypusine hydroxylase)
- DSPP (dentin sialophosphoprotein)
- DST (dystonin)
- EIF1 (eukaryotic translation initiation factor 1)
- ELF4 (E74 like ETS transcription factor 4)
- ESR1 (estrogen receptor 1)
- FAM13A (family with sequence similarity 13 member A)
- FBXL15 (F-box and leucine rich repeat protein 15)
- FH (fumarate hydratase)
- FRS3 (fibroblast growth factor receptor substrate 3)
- FSD1 (fibronectin type III and SPRY domain containing 1)
- FYB1 (FYN binding protein 1)
- FZR1 (fizzy and cell division cycle 20 related 1)
- GAS7 (growth arrest specific 7)
- ING1 (inhibitor of growth family member 1)
- ING4 (inhibitor of growth family member 4)
- KCTD13 (potassium channel tetramerization domain containing 13)
- LILRB3 (leukocyte immunoglobulin like receptor B3)
- LIMK1 (LIM domain kinase 1)
- LIN7B (lin-7 cell polarity scaffold B)
- LRRFIP1 (LRR binding FLII interacting protein 1)
- LRRN2 (leucine rich repeat neuronal 2)
- MANBA (mannosidase beta)
- MAP1A (microtubule associated protein 1A)
- MECP2 (methyl-CpG binding protein 2)
- METTL5 (methyltransferase 5, N6-adenosine)
- MFSD11 (major facilitator superfamily domain containing 11)
- MMP14 (matrix metallopeptidase 14)
- MUC1 (mucin 1, cell surface associated)
- MUC3B (mucin 3B, cell surface associated)
- NID2 (nidogen 2)
- NSMF (NMDA receptor synaptonuclear signaling and neuronal migration factor)
- NT5M (5',3'-nucleotidase, mitochondrial)
- PCGF3 (polycomb group ring finger 3)
- PDGFB (platelet derived growth factor subunit B)
- PEX26 (peroxisomal biogenesis factor 26)
- PEX6 (peroxisomal biogenesis factor 6)
- PHLDA3 (pleckstrin homology like domain family A member 3)
- PIK3CB (phosphatidylinositol-4,5-bisphosphate 3-kinase catalytic subunit beta)
- PLAAT4 (phospholipase A and acyltransferase 4)
- PLPPR2 (phospholipid phosphatase related 2)
- PLXND1 (plexin D1)
- PPP4R4 (protein phosphatase 4 regulatory subunit 4)
- PRPH (peripherin)
- PTCH1 (patched 1)
- PWAR5 (Prader Willi/Angelman region RNA 5)
- RAB40B (RAB40B, member RAS oncogene family)
- RBKS (ribokinase)
- REEP1 (receptor accessory protein 1)
- RGS14 (regulator of G protein signaling 14)
- RRP12 (ribosomal RNA processing 12 homolog)
- SAMD4A (sterile alpha motif domain containing 4A)
- SARM1 (sterile alpha and TIR motif containing 1)
- SCEL (sciellin)
- SCNN1B (sodium channel epithelial 1 subunit beta)
- SDHAF1 (succinate dehydrogenase complex assembly factor 1)
- SETBP1 (SET binding protein 1)
- SGSM2 (small G protein signaling modulator 2)
- SHISAL1 (shisa like 1)
- SLC23A2 (solute carrier family 23 member 2)
- SMG5 (SMG5 nonsense mediated mRNA decay factor)
- SMIM8 (small integral membrane protein 8)
- SNW1 (SNW domain containing 1)
- STK17B (serine/threonine kinase 17b)
- STK4 (serine/threonine kinase 4)
- SULT1A2 (sulfotransferase family 1A member 2)
- TCTN2 (tectonic family member 2)
- THRAP3 (thyroid hormone receptor associated protein 3)
- TIMELESS (timeless circadian regulator)
- TNFSF13 (TNF superfamily member 13)
- TRIM10 (tripartite motif containing 10)
- TUBA4B (tubulin alpha 4b)
- UBE2J1 (ubiquitin conjugating enzyme E2 J1)
- VAMP2 (vesicle associated membrane protein 2)
- VGF (VGF nerve growth factor inducible)
- WWP2 (WW domain containing E3 ubiquitin protein ligase 2)
- ZBTB22 (zinc finger and BTB domain containing 22)
- ZNF37BP (zinc finger protein 37B, pseudogene)
- ZNF444 (zinc finger protein 444)
- ZNF667 (zinc finger protein 667)

Decreased expression (100):
BBS7, OSMR, SYTL2, GJC1, ZNF225, NT5C, CUEDC1, OCLN, MFSD6, ARRB2, MAP3K2, HSPA1L, GMEB1, GRB7, DCLRE1A, JHY, CDK3, ARHGEF5, C14orf93, PIM2, EDIL3, EFNA3, S100A3, SLC20A2, LOC202181,
CRYBG2, MRPL28, MPDU1, TUBG2, COLGALT2, GLB1L, PRKCD, ANKFY1, LIG4, SAMD9, H2AC18, MTMR11, DSCAM, CCDC7, MTERF4, PAQR4, PSENEN, CLN8, RGS17, SMARCD3, PLEKHM2, MINDY3, RIPK1, PITPNM1, RUNX1-IT1,
HPS6, CFAP69, TM6SF1, PRAME, GPR157, MILR1, CFAP44, KLHL25, FUZ, EEF2KMT, ST6GALNAC2, FAM131B, BCKDHA, KRT86, CLUHP3, PLEKHB1, DENND5B, UTP20, RAD54L2, EIF2S3, NOL12, PTPRU, USP5, CCT6B, GREB1L,
CHRNB2, SAYSD1, RNF122, STIM1, SMAD7, YARS2, UNC119, MAGEF1, SGPP1, TIMM10B, TM7SF2, CEP97, SOBP, GEMIN8, ZNF675, CRIP2, RRN3, C1R, LMAN1, DOK5, SCGB2A2, CPAP, DCBLD2, GTF2A1, ERF
